ondansetron-6270
Homo sapiens, Harmonizome dataset CMAP Signatures of Differentially Expressed Genes for Small Molecules

Set type: small molecule perturbation
Association: gene-small molecule associations by differential expression of gene following small molecule perturbation
Measurement: gene expression by microarray

Increased expression (99):
AGFG2, AKAP7, ALPK1, APPBP2, ARF6, ARHGDIB, ARVCF, ATOSB, ATP8B2, B3GALT4, BAIAP2, BAZ1B, BIN1, CAMKMT, CASP2, CHMP7, COL7A1, COQ7, CUL4B, CYP2C18, DCAF4, DCN, DIXDC1, DNMT3A, DOCK4,
EFHD1, EIF3F, ESRRA, ETS2, EXTL3, FBXW7, FSCN3, GABRA2, GLRX3, GSTCD, HFE, HNMT, HNRNPU, HOXC5, HPS4, INO80D, IRF4, ITGB6, KAT8, KCNF1, KCNIP1, KDM6A, KDM8, KLF6, LILRB2,
LIMK2, LPIN2, LRRC61, MTMR7, MYOF, NCF4, NDUFA5, NDUFB8, NEDD4L, NRG2, NUMA1, PALM, PAWR, PGPEP1, PLAUR, POU2F2, PPT2, PRKAA2, PTDSS2, PTPN22, RER1, RETREG1, SEMA7A, SETD1A, SIGLEC15,
SLC12A8, SLC19A1, SLC35A2, SLC3A1, SNTA1, SPINK5, SRCAP, SREBF2, STAG3L4, STRN, SUGP1, TAOK2, TLE4, TMEM259, TP53I11, TRPV1, TTC28, TTC33, TTLL1, UBOX5, UBXN1, VAX2, XDH, ZNF292

Decreased expression (99):
ABHD14A, ACTL8, ACTR8, ARHGEF16, ASPHD1, ATAD5, BEX4, C14orf132, CAPN15, CCDC25, CDKL3, CEMIP2, CLDN15, CNKSR1, CNR2, COX6A2, CPAP, CWC25, DDIT3, DSCAM, EHHADH, EOGT, ERO1A, EVPL, F8,
FANCC, FBRS, FCHSD2, FKBP14, FLCN, FMO4, FUT1, GABPA, GADD45G, GID4, GIT1, GLCE, GLS2, H2BC7, HLA-DRB1, HOOK1, IFT22, INPP5E, KLHL21, KMT5A, LIN37, LOC202181, LRP3, LRRC20, LY6G5C,
MAP9, MFHAS1, MICALL2, MT1H, MTRF1, MYO1D, NDFIP1, NPIPB15, OPA3, OR7E47P, PGBD5, PIM2, POMT2, PRRG2, PTPN13, PTPRE, PYGB, RANBP17, RASA2, RCOR3, REPS2, RNF39, SCUBE2, SERTAD3, SGTA,
SLC25A40, SLC46A3, SLC9A1, SND1-IT1, SPSB1, STEEP1, SYCP2, TAGLN, TBC1D10B, TLN1, TPST1, TTC23, UBXN6, YBX2, ZC3H12A, ZC3H3, ZMAT5, ZNF141, ZNF205, ZNF219, ZNF442, ZNF480, ZNF586, ZNF813
